Organism: Mus musculus
Source: Enrichr library RNAseq Automatic GEO Signatures Mouse
Set type: genes differentially expressed between conditions of a GEO RNA-seq study

Up-regulated or higher (250):
H2af-ps2, Cyth2, Trim2, H2ac10, Vcan, Gnl3l, Cfdp1, Rpl7, Eif3m, Coro1c, Hnrnpab, Aass, Rpl5, H4c2, H2ac13, Llgl2, Hck, Skp1, Lrp2, H2az1, H1f5, Ddx39a, Pou5f1, Tuba1b, Odc1,
Hsp90aa1, Rpa1, Rnd3, Basp1, Itgb1, Apoe, Hsp90b1, H4c12, Eif2s3y, Niban2, Rack1, Kdm2b, Cfl1, Myef2, Dpp4, Hspe1, Cct8, Hk2, Cbx1, Eif2s3x, H2bc8, Lrch4, L1td1, Eef1b2, Mtcl3,
Inhbb, Gm13456, Dse, F2r, Pwp1, Csde1, Rpl30, Rps3, Pkm, Lap3, Lamb1, Vim, H3c8, Cemip2, Fkbp9, Foxo4, Ca2, Cth, Amd1, Cltb, Gm9531, Foxp1, H4c16, Cgnl1, Crebzf,
Emp1, Enc1, H4c4, Epcam, Dlc1, Txnrd1, Ptk7, Atp1a1, Epop, ADSS, Ghitm, Lmnb2, Dusp6, Pdia4, Cbr3, Bcam, Sinhcaf, H2ac19, S1pr2, Pgk1, Fstl1, Gbx2, P4hb, Rad23b, Samd1,
Fkbp4, Map1a, Vdac3, Lin28a, Stmn1, Smarca5, Rps3a3, Aard, Calm1, Hspd1, Fbxl19, Prps2, Gsta4, Cripto, Npm1, Sap30, Ptma, Gpd2, Apela, Ddx3y, Mdk, Prrg4, Akr1b1, Set, Top2a,
Tubb4b, Rps4x, Tmeff1, Calm2, Idh2, Col18a1, Cdkn1c, Nid1, Dcaf12l1, H3c4, Scarb2, Vps41, Epha2, Hadhb, Eif4a1, H1f1, Ccdc107, Ahsa1, Ckap4, Ywhaq, Ppp1r9b, Mcf2, Acadm, Canx, Col4a1,
Rps3a1, Pdia6, Perp, Pfkl, Timcc, Lef1, Fam3c, Itga6, Eif2b5, Ptges3, Ccng1, Dstn, Srsf3, Prdx6, Ehmt2, Tubb2b, Cdv3, Calr, Ptprj, Rsl24d1, Golm1, Emb, Hspa5, Rrn3, Cacybp,
Marcks, Cnbp, Umps, H4c8, Sod2, Polr3g, Unc5b, Ccnd1, Twf2, Bcat1, Ftl1-ps1, Tkt, Prdx1, Igfbp2, H2bc18, H2ac6, Tpi1, Zfp141, Morc1, Actb, Ncapd2, Calm3, Hspg2, H2bc12, Fabp3,
Tpm3, Slc38a4, Ptprk, Psma6, Taldo1, Tfrc, Hmgb1, Gcsh, Glo1, Dusp9, Tmsb4x, H3f3a, Upp1, Lamc1, Ahcyl, Psma4, Man2a1, Atp5f1a, Palm3, Tspan5, Idh1, Hells, Aplp2, Alyref, Gpx1,
Septin2, Rpl14, Erf, Etf1, Kdelr2, Knop1, Spta1, Capns1, Irf2bp2, Kpna2rt, Nop58, Piezo1, Sparc, Rarg, Glul, Dpysl3, Ak7, Pim3, Srsf1, Aldh2, Dnajb6, Eed, Pdk1, Anp32a, Tuba1a

Down-regulated or lower (250):
2610005L07Rik, 4930447C04Rik, 6820431F20Rik, AC168977.1, Actn2, Ahcyl1, Akap11, Alg13, Alyreffm13, Alyreffm14, Alyreffm15, Alyreffm16, Alyreffm17, Amn1, Anapc2, Arfgef2, Arhgef1, Arl14epl, Arrb1, Atad2b, Atf7, Atn1, Atxn2, AW549877, Baz2a,
Baz2b, BC005537, BC005561, BC024978, BC035947, Bcl2l13, Brca2, Brd4, Brme1, Brpf3, C1qbp, Casz1, Cdca2, Cherp, Chmp7, Clcn6, Clcn7, Cnot6, Cnpy1, Cog3, Crebrf, Csnk1g3, Ctcfl, Dcdc2c, Dhcr7,
Dhtkd1, Diaph3, Dmtn, Dmxl2, Dot1l, Dpp8, Dsg2, Dusp16, Dynlt1-ps1, Dynlt1c, Eif4a-ps4, Eif4a3l1, Eif4a3l2, Eif4ebp2, Eif4g3, Elp3, Eml5, Ep400, Ercc6, Ermard, Esco2, Fnbp4, Fndc3a, Fnip1, Fus,
Gan, Gdi1, Gm10359, Gm10557, GM10719, GM10720, GM10800, Gm12183, Gm12671, Gm14391, Gm16503, Gm21092, GM21293, Gm3373, Gm3411, Gm37515, Gm6483, Got1l1, Gpalpp1, Grb10, Greb1l, H2ac1, Hddc3, Hexd, Hr,
Jup, Kansl3, Kcnab1, Kctd9, Kif1a, Kif24, Klf7, Kmt2a, Kmt2d, Krabd3, Krt18, Lamtor3l, Leng8, Lima1, Lrch1, Lss, Mbtps2, Mcoln1, Mdm4, Mob1b, Mpzl1, Mybbp1a, Myo5a, Naa16, Ncoa1,
Ncor2, Nfasc, Nfat5, Nktr, Nlrp12, Obox4-ps28, Or2y7, P2rx7, Papss1, Patl1, Pcbp1, Pcbp2, Pgd, Phc3, Pi4k2a, Pik3cb, Pim2, Pitpnb, Piwil2, Pkhd1, Pnma5, Pnpla8, Pole, Pom121, Ppfia4,
Ppp2r2a, Ppp6r2, Pram1, Preb, Primpol, Prkcq, Proser1, Prpf3, Prrc1, Ptpn21, Rab14, Rab7, Rb1, Rbm33, Rere, Rlim, RP24-351P7.8, Rps6-ps4, Rsrp1, Sash1, Scaf4, Scmh1, Sec16a, Sec24a, Sf3a2,
Sfmbt2, Slc15a2, Slc25a20, Slc38a6, Slc39a14, Slc39a9, Slco1c1, Smc1b, Smcr8, Smoc1, Sms-ps, Snhg11, Socs2, Sos2, Specc1, Spen, Srcap, Srgap3, Srp68, Srrm1, Stag3, Stau1, Stim1, Stk35, Stk38,
Taf3, Tbc1d14, Tbx3, Tcstv2b, Tcstv2c, Tcstv6a, Tes3-ps, Tfap2c, Ticrr, Tmem245, Tmem72, Tnfrsf22, Tpt1, Tpt1-ps3, Trh, Trim35, Tsc1, Tsc22d1, Tulp3, Ubap2, Ubqln2, Uevld, Ulk1, Usp11, Usp17lc,
Usp26, Usp28, Wdr62, Xpo7, Rad51, Xrn1, Zbed6, Zbtb20, Zbtb26, Zbtb44, Zc3h13, Zfc3h1, Zfp142, Zfp451, Zfp507, Zfp512b, Zfp609, Zfp672, Zgrf1, Zhx1, Zkscan3, Zmym6, Zscan4b, Zscan4e, Zscan4f

Gene list: Crispr-Activation Zygotic Programme Sam GSE135509 1
Study: GSE135509
